Oxfendazole-1500 mg/kg in CMC-Rat-Liver-5d
Rattus norvegicus, Enrichr library DrugMatrix

Set type: genes differentially expressed in rat or human cells and tissues after a compound
Resource: https://ntp.niehs.nih.gov/drugmatrix/

Up-regulated or higher (299):
Abcb11, Abcb6, Abcc2, Acad8, Acsl1, Acsl4, Adi1, Akr1d1, Akr7a3, Amacr, Ammecr1l, Ap2m1, Apcs, Apoa2, Apoa5, Arf5, Tat, Atf3, Atp5pb, Atp6ap2, Baat, Bri3, Bsg, Btg2, Bzw1,
C4bpa, C9h2orf69, Canx, Cavin3, Cbr4, Ccdc12, Ccnl1, Cd14, Cd302, Cd63, Cdh17, Cdkn1a, Ceacam1, Cebpa, Cebpd, Cela1, CES5, Chac1, Ciapin1, Cideb, Cisd1, Cldn3, Clk4, Coa5, Col18a1,
Comt, Cops9, Cox19, Cox5a, Cpb2, Cpeb4, Crem, Csad, Cstb, Ctsl, Cxcl1, Cyb5a, Cyp1a1, Cyp1a2, Cyp2c11, Cyp2c22, Cyp2c6, Cyp2e1, Cyp2f4, Cyp3a18, Cyp51, Dapk1, Ddc, Ddhd1, Degs1,
Dennd5a, Dhrs1, Dio1, Dlc1, Dmac1, Dmgdh, Dnase1l3, Uox, Dusp8, Egr1, Eif2s1, Eif3g, Eif5, Emc3, Enc1, Ephx1, Erp29, F5, Fabp7, Fam98a, Fkbp1a, Fmc1, Fmo1, Fos, Ftcd,
Furin, G0s2, Gadd45a, Gdf15, Ghdc, Gjb1, Glyatl2, Grhpr, Gsta2, Gstm1, Gstt3, Gtf2b, Haao, Hacl1, Hao2, Herpud1, Hmga2, Hmgcr, Hmox1, Hpn, Hprt1, Hrg, Hsd17b6, Hspa8, Hspb8,
Iah1, Ier2, Inhbe, Inmt, Itm2c, Itpa, Jun, Junb, Kansl2, Kat2b, Khk, Klf6, Pnp, Kynu, Lamtor1, Laptm4b, Larp7, Ldlr, LOC100125365, LOC302085, Lrp11, Lrp3, Lrrfip2, Lyve1, Map4k3,
Mat1a, Mat2b, Mbl1, Mcee, Mrpl17, Mrps25, Mrps31, Mrps5, Mrps7, Msmo1, Mtarc2, Mtus1, Myh9, Naxe, Ndel1, Ndufa10l1, Ndufa5, Ndufaf8, Ndufb11, Ndufb8, Ndufs7, Nedd8, Nek7, Nfe2l2, Nherf1,
Nipsnap1, Nit1, Nme1, Npc2, Npm1, Nr1h4, Nr3c1, Ntmt1, Numb, Orm1, Osgin1, Ostf1, P4hb, Papss2, Pbld1, Pck1, Pdia4, Pdk4, Pdlim1, Pecr, Pgam1, Pgrmc1, Pld2, Plg, Plk2,
Pnrc1, Pnrc2, Pole4, Polr1h, Ppp1cc, Ppp1r3c, Ppp2r1b, Prdx1, Prodh2, Psma1, Psma2, Psmb2, Psmb3, Psmb7, Psmc2, Psmc4, Psmd11, Psmd3, Psme1, Rab11a, Rab38, Retsat, Rexo2, RGD1564906, RGD1565889,
Rheb, Rnf128, Rnf139, Rnf8, Rnls, Rpl39, Rps6, Rraga, Sar1b, Sc5d, Sdf2l1, Sds, Sec22b, Serpina10, Serpind1, Shb, Shmt2, Slc10a1, Slc19a2, Slc22a18, Slc22a7, Slc25a20, Slc25a25, Slc25a3, Slc27a2,
Slc2a2, Slc38a2, Slco1a1, Slco2b1, Smad5, Snx24, Spcs3, Srsf11, Srsf5, Stac3, Stmp1, Sub1, Sult1e1, Tbce, Tent2, Thnsl2, Timm23, Tle5, Tmed10, Tmed7, Tmed9, Tmem205, Tmem223, Tmem256, Tmem50a,
Tmt1a, Tob2, Trappc6a, Tsku, Tspan12, Ttn, Tuba1b, Tubb4b, Txn1, Ube2b, Ube2g2, Ube2r2, UGT1A6, Ugt2b15, Unc5a, Use1, Uso1, Usp3, Usp38, Vps29, Wbp2, Yrdc, Zfp36, Zfp36l1

Down-regulated or lower (301):
Aadat Abat Acaa2 Acads Acadvl Acat1 Acly Acox1 Acy1 Adh1c Adhfe1 Adora3 Adsl Adtrp Agt Ahcy Ak2 Akr1c14 Alas2 Alb Aldh3a2 Aldh6a1 Amfr Ang Ankrd13c
Apeh Apoa1 Apoc1 Apoe Arl6ip5 As3mt Asgr1 Asgr2 Atp2b1 Atp5f1a Atp5f1c Atp5mc1 Atp5mc3 Atp5mf Atp5po Avpr1a Azgp1 Bcap31 Bckdhb Bkgd Btf3 C1qa C1qb C1qc C2
C3 C4bpb C9 Ca3 Cbs Ccdc167 Ccl6 Cd74 Cdh1 Cdo1 Cfi Cfl1 Chchd3 Chmp5 Chpt1 Chst10 Clta Cltc Cops2 Cops6 Coq3 Cox7b Cp Creld2 Ctsf
Cxcl12 Cxxc5 Cyp3a23-3a1 Cyp4f6 Dcxr Decr1 Depp1 Dgat2 Dnpep Dpys Ebpl Eci3 Eef1b2 Eef2 Ehhadh Ei24 Eif2s2 Enpp3 Erlin1 Esd Etfb Ethe1 F10 Fabp1 Fads1
Fads2 Fahd2a Fam162a Fasn Fbp1 Fbxo9 Fcgrt Fetub Fth1 Fyttd1 G6pc1 Gabarap Gbe1 Gc Gcgr Gchfr Gckr Gk Glod5 Glul Grn Gys2 Hadh Hadhb Havcr1
Hexa Hibadh Hmgb1 Hmgn1 Hp Hsbp1 Hsd17b10 HSD3B Hspa5 Hspe1 Ibsp Icam1 Isca2 Itih3 Itih4 Jchain Kank1 Lamp1 Lamp2 Lamtor2 Lamtor4 Lcat Ldha Ldhal1 Lipc
Lman1 Man1a1 Manf Mdh2 Mgmt Mgst1 Mif Mogs Mpnd Mrpl27 Mrpl30 Mrpl41 Mrpl42 Mrps23 Mrps35 Msrb1 Mxd4 Napa Ndfip1 Ndufa3 Ndufb10 Ndufb5 Ndufb7 Ndufs2 Ndufv2
Nfib Ninj1 Nipsnap3a Nit2 Nlgn2 Nme2 Nr1h3 Nudt4 Oplah Os9 Pabir1 Pacc1 Pah Park7 Pcbp1 Pccb Pdia3 Pdia5 Pemt Pgap6 Pgk1 Pgrmc2 Phb2 Pigr Plbd2
Plpp3 Pnpla2 Pc Pon1 Pon2 Popdc2 Ppcs Prodh1 Prph Psmb4 Ptpn11 Pts Pxmp2 Rab5if Rack1 Raly Ran Rarres2 Rbbp7 Rbp1 Reep6 RGD1565157 Rida Rnase4 Rnaset2
Rnf10 Rnf130 Rpl10 Rpl10a Rpl12 Rpl23 Rpl29 Rpl32 Rpl35a Rpl6 Rps11 Rps17 Rps19 Rps3a Rps8 Rpsa Rrbp1 Sdcbp Sdf4 Secisbp2l Selenof Selenop Serpina11 Serpina3c Serpina3m
Serpina3n Serping1 Sert1 Slc25a10 Slc38a3 Snw1 Snx3 Son Spp2 Srd5a1 Stard10 Stard7 Stmn1 Sts Suclg1 Sult1a1 Sult2a1 Sypl1 Syvn1 Tagln2 Tars1 Tgoln2 Timm8a1 Tm4sf4 Tm9sf2
Tmem135 Tmem14c Tmem150a Tmem176a Tmem183a Tmem248 Tpt1 Tram1 Tspan31 Txndc15 Tyrobp Ubl3 Ugp2 Uqcrh Vdac3 Vegfa Vkorc1 Vmp1 Vtn Wbp1l Wdr83os Ybx1 Ywhag Zc3h15-ps3 Zfand6
Zfp638
